Organism: Homo sapiens
Source: Enrichr library Sciplex Drug Perturbation Signatures 2025
Set type: genes differentially expressed after treatment with a drug or compound
Resource: https://jaspar.elixir.no/

Up-regulated or higher (498):
ABCB9, ABHD3, ABTB2, ACADSB, ACAP2, ACER2, ACLY, ACOT2, ACOT7, ACP6, ACSBG1, ACSL3, ACSL4, ACSS2, ACTG1, ADAMTS17, ADAMTS6, ADD3, AFF4, AFG2A, AGMAT, AGMO, AGTPBP1, AHNAK2, AIG1,
AKAP13, AKAP6, ALDOC, ALPK3, AP3B2, APLP2, ARHGAP26, ARHGAP9, ARHGEF4, ARIH1, ARL6IP1, ARL6IP6, ARL8B, ARMH4, ASF1B, ATG4B, ATP1B2, ATP6V0A1, ATP6V0D1, ATP6V1D, ATP6V1H, ATRN, AXIN1, BAIAP2L1, BAIAP3,
BBS9, BCAS2, BCKDHB, BOLA1, BSG, BTG1, C1S, CACUL1, CADM2, CALCOCO2, CALN1, CALR, CALU, CBFA2T2, CCDC88A, CCNYL1, CCS, CCSER2, CD81, CDC37, CDKL5, CDON, CEACAM20, CEP112, CEP128,
CFAP299, CGREF1, CHGA, CLCN7, CLEC4C, CLTCL1, CLU, CNNM4, COL26A1, COTL1, COX6A1, CPEB4, CPED1, CPM, CRISPLD2, CRY1, CRYM, CTSV, CYP46A1, CYP4F2, CYTH3, DACH2, DAD1, DBI, DCAF7,
DDIT3, DENND2C, DENND3, DENND4A, DFFA, DHCR7, DHRS2, DMAP1, DMGDH, DNAAF1, DNAH12, DNAH3, DNAH7, DNAI1, DNAJC1, DOCK4, DPF3, DPM1, DUS2, DYNLL2, EDEM3, EEF2, EEFSEC, EEPD1, EGFL7,
ELMO1, EML4, EML6, EPB41L2, EPB41L5, EPG5, EPPK1, ERBB4, ERGIC2, ERN1, ETV7, EXOC6B, EXT1, EXTL3, FADS2, FAM107B, FAM117A, FAM13B, FAM149B1, FAM174B, FAM234A, FAM91A1, FARP2, FBH1, FBXL2,
FBXL7, FBXO27, FBXO33, FDFT1, FGD6, FGF12, FIRRM, FKBP5, FMN1, FRMD5, FRYL, FSTL5, FTCD, FTL, GABRB3, GBA3, GBP2, GCLC, GCNT1, GCNT2, GFPT2, GLCE, GLS2, GM2A, GMDS,
GMPR, GNG7, GNS, GOLM2, GOLT1A, GPR137C, GPR155, GRB2, GRN, H1-0, H1-2, H2AC11, H2AC25, H2AC6, H2BC15, H2BC21, H2BC5, H2BC8, H3-3B, H3C12, H3C4, H4C8, HABP4, HADHB, HEATR5A,
HERC1, HIP1, HLA-E, HMGCR, HMGCS1, HS6ST1, HSD17B11, HSDL2, HSP90AA1, HSP90B1, HSPA5, HYCC1, HYCC2, HYOU1, IDH1, IDI1, IFT52, IMMP2L, INPP5A, INSIG1, IRGM, ITPR2, JPT1, KANTR, KCNAB1,
KCNN2, KDM5B, KIDINS220, KIF3A, KIF3B, KIF5C, KLHL13, KLHL24, KLHL29, KNTC1, KPNA2, KREMEN1, L2HGDH, LAMP2, LDAF1, LDHD, LDLR, LGMN, LIMA1, LMBR1, LMLN, LMTK2, LPCAT3, LPIN1, LRRFIP1,
LYST, MACROD2, MAGT1, MAN1A1, MAP1B, MAP1LC3B, MAP3K13, MAP3K3, MAP3K9, MARCHF3, MARCHF6, MAST3, MCCC1, MED9, MEGF9, METAP2, MFSD8, MIA3, MIB1, MICA, MICALL2, MINDY3, MORF4L1, MPP2, MSH3,
MT1X, MT2A, MTHFR, MTMR14, MUSK, MXI1, MYL12A, MYLIP, MYO10, MYO9A, NARS2, NAV2, NBEA, NBEAL1, NES, NFU1, NME7, NPC1, NPTN, NR3C2, NR6A1, NRXN3, NUCB1, NXN, OGA,
OS9, OSBPL8, OTUD7A, OTULINL, P4HA1, P4HB, PABPC1, PAG1, PANK3, PARP16, PARP4, PCBP3, PCDH9, PCLO, PCNX4, PCYOX1, PDZD2, PEAK1, PEX16, PHF14, PI4KA, PILRA, PKNOX2, PLCG2, PLCL1,
PLD3, PLEKHH2, PLEKHM3, PLIN5, PMEL, PNPLA8, POLN, POT1, PPFIA1, PPHLN1, PPM1D, PPM1E, PPP1R13B, PPP1R3A, PRIM2, PRUNE2, PSEN1, PTGES2, PTPN1, PTPRN2, R3HCC1, RAB11FIP1, RAD51B, RAD51C, RALGAPA2,
RALY, RARS1, RB1CC1, RBBP5, RBM4, RBM6, RERE, RERGL, RFTN2, RILPL2, RIMS1, RIOK3, RIPK1, RMND5A, RNASE7, RNF114, RNF138, RNF19A, RNF216, RNF34, RNFT2, ROBO1, RPL18, RPL28, RPL3L,
RPLP1, RPS21, RPS5, RPS6KA2, RPS6KA5, RSL24D1, RSRP1, RSU1, RTTN, SBNO1, SCAPER, SCD, SCGB1D1, SCPEP1, SEC22A, SEL1L, SELENOP, SEMA4D, SEPTIN6, SEZ6L2, SFTPA2, SGPL1, SH2D4B, SH3GL3, SIRT2,
SKAP2, SLC16A10, SLC16A4, SLC25A1, SLC25A21, SLC35F4, SLC36A1, SLC39A10, SLC45A4, SLC9A1, SLIT2, SND1, SORBS1, SPAG9, SPATA17, SPTAN1, SQLE, SQSTM1, SREBF1, SSBP2, STAT1, STAT2, STAT3, STC1, STK24,
STK40, STX5, SYNGR1, TAOK3, TASP1, TBC1D17, TBCE, TCFL5, TCN2, TDRKH, TENM1, TESK2, TEX14, TEX9, TFEC, THEM4, TIMP3, TM7SF2, TMEM135, TMEM41B, TMPRSS9, TNFRSF10B, TNRC6B, TOM1L2, TOR1AIP2,
TP53BP1, TP63, TRHDE, TRIM2, TRMT10B, TSPAN12, TUFT1, TUSC3, TXNDC16, TXNIP, TYW1B, UBA52, UBAP2, UBE2B, UBE2D2, UBL4A, UBR3, UBTD2, ULK4, UNC79, USP49, USP9X, VCL, VDAC2, WDFY2,
WDPCP, WDR17, WDR37, WDR44, WDR47, WDR7, WDR70, WIPI1, WSB1, WSCD1, XRRA1, YPEL1, ZBTB20, ZBTB43, ZCCHC14, ZER1, ZFP90, ZHX3, ZKSCAN1, ZKSCAN5, ZNF277, ZNF438, ZSWIM6

Down-regulated or lower (499):
GPD2, TET2, DSPP, SENP6, FOXP1, HMGB1, FAM120A, PGR, DLG1, KRT19, ARHGAP10, LPP, SOS1, TUBD1, LARGE1, NEBL, PLCB1, CUEDC1, VAV3, ARID1A, MREG, JUP, ATXN7, EIF4G3, CTNNA1,
ARID2, SCUBE2, RBM15, SKA2, RHOBTB3, EEIG1, ATP9A, MAP3K20, SPPL2A, TBC1D9, BRWD1, KAT6B, ZMYND11, PITPNC1, PRRC2C, BPTF, ANKRD17, HNRNPU, XPO1, RPS6KB1, DNMBP, WWOX, MBNL1, ITGAV, WWC1,
SHANK2, CHD6, HACD2, SH3BP5, ARSG, TAOK1, NMD3, CTBP2, EXOC4, SHISA9, CHLSN, MAP7, TAPBP, STAG2, SDK1, TRPS1, SRRM2, CEP350, LGALS3, PBX3, RNASE3, SLCO3A1, CA12, SCAF11, BDP1,
THRB, STARD13, ZMYND8, PTPRF, PFN1, SRGAP1, PACS1, COP1, MAVS, MBTD1, PRRC2B, CD63, PLXDC2, UBE2K, PARD3, ZNF217, HDGF, EMCN, WWP1, ACTN1, ATXN1, NFIB, FBXL17, TPM4, PPM1H,
CHD8, TCF12, COL4A5, PRR11, SYNE2, LARP1, NSD1, FREM2, GTF2I, OSBPL10, CLTC, LRP10, TPD52L1, AGO2, ELP2, BMP7, FAM168A, NR2F2, TENM3, ZFR, RABGAP1, NUCKS1, AHNAK, CUL3, IQGAP1,
THSD4, RSRC1, MAP4K3, SEMA3C, CPA6, FGF13, EVL, NAV1, ATXN7L1, PBX1, PTK2, TNRC18, INPP4B, PKN2, OPA3, DTNA, CAMKMT, FAF1, TLK1, MAP3K1, UBR5, AGAP1, S100A10, PDS5A, DICER1,
KRT8, AK1, SMURF2, BRIP1, COX6C, ALCAM, HSP90AB1, AGR2, RPRD2, EIF4B, PUM1, TUBB, DOCK1, TOP6BL, FBP1, FLNB, IGFBP5, BMPR2, EPCAM, KMT2C, MAP4, NAALADL2, SLC24A3, YWHAE, ABL1,
NECAB1, THBS1, TP53, PTPRK, FZR1, ZBTB7A, SET, NPAS3, AMZ1, DST, SPIDR, MCM4, XBP1, RPS29, APBB2, SYT1, ASH1L, TANC2, PLEC, ARHGAP35, TMED8, SPTSSB, TMEM64, NPNT, ADGRG6,
CNKSR3, ESR1, HUWE1, HDGFL3, UGDH, BIRC6, TRPM7, GFRA1, MSI2, RMND1, RPS8, ECPAS, MAST4, DIDO1, ANKRD11, KIF5B, ZNRF1, TBL1XR1, CELSR1, NIPBL, LDLRAD4, ENOSF1, CALCR, FCHSD2, MYOF,
METTL16, CELSR2, SULF2, EPS15L1, TBL1X, GATAD2A, PTPRA, DLG5, MLPH, ARID1B, COBLL1, TJP1, DIP2C, TOP2B, ZFHX3, IGF1R, GNB1, R3HDM2, SMIM44, RPS2, HACD3, COX8A, RPL15, NCKAP5, CCSER1,
NOS1AP, GRHL2, CCND1, YWHAZ, MYO5C, PKP4, TLK2, ITPRID2, LGALS3BP, CCDC170, SUCLG2, MYH9, LRP1B, PMEPA1, TMPRSS4, NHERF1, PIEZO1, PATJ, B4GALT1, SERPINA3, EIF2AK2, ATAD2, SVIL, BCAS3, IRS1,
HMCN1, PHIP, MKI67, APP, RBM47, TMED10, ANP32B, CDV3, GALNT6, BAZ1A, XIAP, GNA14, PPP2R5E, NT5C2, PAN3, RREB1, CSDE1, MACROD1, CTSD, DCDC2, MECOM, ZHX2, ZMYM2, CHD4, ST6GALNAC2,
DSCAM, RDX, SMARCC1, ZNF609, UNK, PTPRG, ELAPOR1, TBC1D5, SH3D19, THOC7, TRIM56, ATG7, MALRD1, DYRK1A, BAZ1B, JMJD1C, MED13, NRP1, ASAP2, TRIM33, DNM2, NSD2, ADCY1, CCAR1, NFX1,
ZSWIM5, HIF1A, ABCC5, RNASE12, SRPK2, ACBD6, IFI6, NPEPPS, GNAQ, NHSL1, ADNP, TRIM37, HSPB1, PRKDC, GREB1, KMT5B, GPRC5A, PLEKHA7, ACTN4, MCCC2, BCL2, ARFGEF1, PDXK, CBX5, AKAP9,
RAPGEF1, ESRP1, MTDH, ERBIN, SGCG, KDM2A, APPBP2, EHMT1, PXDN, ARID4B, GSE1, PREX1, CTNND2, HS6ST3, NRIP1, PIK3CB, PRKCE, EMP2, AOPEP, PDS5B, CLDN3, USP34, MLLT10, RHPN2, ERBB3,
KPNB1, SLC39A6, VMP1, CENPB, PARD6B, TMCC1, ENO1, KANSL1, SIPA1L1, NRG3, FXYD3, GPC6, CTCF, SPTBN1, RGS6, NCOR1, PARD3B, STC2, AREG, PAFAH1B1, SNRPB, VPS72, XRCC5, UBE2R2, PPDPF,
LRBA, CLIP1, SLC38A1, THADA, SPATS2, DDX6, SEPTIN9, HS3ST3A1, KYNU, NF1, NCOA2, LRIF1, GTF2IRD1, MED13L, PIK3R1, GAPDH, CXXC5, TMEM150C, VPS13B, PAWR, SGMS1, RAB31, SETD2, PPP3CA, CSE1L,
PPP6R2, PKM, TCF7L2, SLC6A14, LY6E, ADAMTS19, LONRF2, UBTF, NRCAM, PCDH7, CYRIB, CYB561, MB21D2, RBM39, DENND1A, SYTL2, SMAD3, CACNG4, FANCA, EIF4G1, AVL9, PHC3, SIDT1, SRSF4, MAML3,
LPCAT1, MTCL2, UTRN, TFF1, RPSA, SACK1B, BAZ2B, USP32, MAGI3, GNAS, ATXN2, SETD5, KAZN, PCED1B, GNGT1, ATP8B1, CUX1, WAC, DDX17, UBE4B, TUBA1B, SLC7A2, CREBBP, STRN3, ITGB4,
KRT18, MACF1, SMIM14, GPHN, FUT8, CCNI, TRIP11, ANK3, JARID2, ELOF1, TCF25, PUM2, GATA3, DIP2B, PRLR, ATRX, HECTD1, BCAS4, REV3L, SON, PHACTR2, TMEM164, CSNK1A1, TRIO

Gene list: MCF7 CUDC-907 10UM 24H
